MITF
Homo sapiens, Harmonizome dataset CM4AI KOLF21J CRISPRi Gene Perturbation Atlas

microphthalmia-associated transcription factor. This gene encodes a transcription factor that contains both basic helix-loop-helix and leucine zipper structural features. It regulates the differentiation and development of melanocytes retinal pigment epithelium and is also responsible for pigment cell-specific transcription of the melanogenesis enzyme genes. Heterozygous mutations in the this gene cause auditory-pigmentary syndromes, such as Waardenburg syndrome type 2 and Tietz syndrome. Alternatively spliced transcript variants encoding different isoforms have been identified. [provided by RefSeq, Jul 2008] (NCBI Entrez Gene Database, 4286)

Set type: gene perturbation
Association: gene-gene perturbation associations by differential expression of gene A following perturbation of gene B
Measurement: gene expression by RNA-seq

Increased expression (219):
LBHD1, TEX13B, FGL2, CELA3A, TNFSF15, GJA10, LMO1, KCNJ1, GFAP, TRIM17, SLC5A1, TNFRSF13B, CD300E, TBX20, OVGP1, FAM90A26, SOX1, SELPLG, MYO7B, SSX4B, TUBB1, REN, BMP5, TSHZ1, SP6,
LOC105378220, PNLDC1, KIAA1755, SMCO1, GPRASP1, MPL, NPIPA3, SPDYE11, TRIM74, TNFAIP3, AVPR2, LMNTD1, ADAMTSL5, OR13C9, C9orf152, EDDM3A, IRX1, PCDHA7, LOC124906892, TCIM, ANGPTL8, CES4A, ROPN1L, OPRM1, PNLIPRP2,
ABCC11, TMPRSS3, CCDC198, H2AC1, MAJIN, LOC107986837, EPCIP, TEX53, LRRC8C-DT, C8orf90, H2BK1, H3C13, PEAK3, TREX2, ASB9, S100G, SLAMF8, SIM2, CXCL11, MAGEB2, CLDN9, VIT, PRB4, MS4A13, NR0B1,
C9, GATA4, GATA6, PRDM6, MYO18B, ZAR1L, HAL, TIMD4, BLNK, KLHL33, CSF3R, HBE1, MR1, OSR1, CNTF, HHATL, CLRN3, GCOM1, ADAM2, CCL25, LRCOL1, AGR2, TOPAZ1, PDCD1, TCF21,
FOSB, HTR2A, APOB, RPA4, CALHM3, IRGM, DRD5, MGP, CLEC18A, CXorf58, CNGB1, GJC2, SRD5A2, BTG4, OR52N1, SERPINB7, GSC2, TEX12, SAMD9, UTS2B, PTPN20, OCM, ITGB3, TF, GPR68,
ART1, NUTM2B, TGM3, DCSTAMP, SPNS3, MST1, LRIG3, GALNT5, GPR179, ZBED6, SLC51B, APOL6, ASCL1, TRAF3IP3, IL37, PRRX1, ANXA8, TAS2R43, PODNL1, RAI2, QRFPR, SYT16, PCP4L1, KDELR1, CRY2,
RIBC2, ZBBX, ENKUR, CORO6, SNAP91, MRPL53, BGN, DRD3, ARHGEF2, NIBAN2, DENND4B, ZNF436, SLC16A11, AZI2, EPN1, P3H2, FGF13, METTL27, GHR, MEAF6, ATG9A, C3orf70, ZBTB12, RGS17, MITD1,
ENOSF1, COPS9, CLASP1, ZNF418, NOL4L, KIDINS220, TMTC4, FBXO30, CERT1, DRC1, OSTC, RASSF6, CAVIN3, MBTD1, ZNF85, FAM185A, COL4A4, EIF3K, SH2B3, KCNH2, PSME3, NIP7, RPF2, RTN4IP1, CA8,
ZNF793, ANGPT1, MOB3B, PDIK1L, KPNA5, CA9, FAM171B, CCDC141, H4C3, DLGAP3, PYM1, CLMN, NPIPA2, MTBP, SSC5D, CECR2, FN3KRP, LONP2, FASTKD3

Decreased expression (116):
- LMTK1 (lemur tail kinase 1)
- APOBEC3B (apolipoprotein B mRNA editing enzyme catalytic subunit 3B)
- C20orf203 (chromosome 20 open reading frame 203)
- BCHE (butyrylcholinesterase)
- SLC16A8 (solute carrier family 16 member 8)
- SLC15A5 (solute carrier family 15 member 5)
- DRICH1 (aspartate rich 1)
- EPPIN (epididymal peptidase inhibitor)
- ECM1 (extracellular matrix protein 1)
- ENTPD2 (ectonucleoside triphosphate diphosphohydrolase 2)
- GABRA1 (gamma-aminobutyric acid type A receptor subunit alpha1)
- GPR22 (G protein-coupled receptor 22)
- ADGB (androglobin)
- SPDYE2B (speedy/RINGO cell cycle regulator family member E2B)
- TP53TG5 (TP53 target 5)
- GRM6 (glutamate metabotropic receptor 6)
- AKAP14 (A-kinase anchoring protein 14)
- MEP1B (meprin A subunit beta)
- SYT15B (synaptotagmin 15B)
- TSKS (testis specific serine kinase substrate)
- MUCL3 (mucin like 3)
- HAO2 (hydroxyacid oxidase 2)
- ALX1 (ALX homeobox 1)
- ASTL (astacin like metalloendopeptidase)
- LY6H (lymphocyte antigen 6 family member H)
- FGFBP1 (fibroblast growth factor binding protein 1)
- SAMD11 (sterile alpha motif domain containing 11)
- LMOD2 (leiomodin 2)
- TMIGD2 (transmembrane and immunoglobulin domain containing 2)
- FPR2 (formyl peptide receptor 2)
- TMEM52B (transmembrane protein 52B)
- KCNJ10 (potassium inwardly rectifying channel subfamily J member 10)
- ERAP1 (endoplasmic reticulum aminopeptidase 1)
- FIBCD1 (fibrinogen C domain containing 1)
- SPDYE12 (speedy/RINGO cell cycle regulator family member E12)
- DVL3 (dishevelled segment polarity protein 3)
- ADD3 (adducin 3)
- AK5 (adenylate kinase 5)
- HNRNPA1L2 (heterogeneous nuclear ribonucleoprotein A1 like 2)
- SRRM3 (serine/arginine repetitive matrix 3)
- RC3H1 (ring finger and CCCH-type domains 1)
- EOLA1 (endothelium and lymphocyte associated ASCH domain 1)
- ARHGEF15 (Rho guanine nucleotide exchange factor 15)
- LBP (lipopolysaccharide binding protein)
- ADAM33 (ADAM metallopeptidase domain 33)
- C6orf163 (chromosome 6 open reading frame 163)
- GREM2 (gremlin 2, DAN family BMP antagonist)
- LOC107985101 (uncharacterized LOC107985101)
- ARC (activity regulated cytoskeleton associated protein)
- TMPRSS5 (transmembrane serine protease 5)
- PLD3 (phospholipase D family member 3)
- MRPS27 (mitochondrial ribosomal protein S27)
- ZNF548 (zinc finger protein 548)
- POMT2 (protein O-mannosyltransferase 2)
- GPS1 (G protein pathway suppressor 1)
- TNPO3 (transportin 3)
- KNSTRN (kinetochore localized astrin (SPAG5) binding protein)
- GCLC (glutamate-cysteine ligase catalytic subunit)
- RAD51C (RAD51 paralog C)
- SLC13A4 (solute carrier family 13 member 4)
- NUP62CL (nucleoporin 62 C-terminal like)
- CSTB (cystatin B)
- NUDT15 (nudix hydrolase 15)
- LPL (lipoprotein lipase)
- SLC9B1 (solute carrier family 9 member B1)
- CCAR1 (cell division cycle and apoptosis regulator 1)
- ZNF232 (zinc finger protein 232)
- BAG4 (BAG cochaperone 4)
- LDB3 (LIM domain binding 3)
- TULP2 (TUB like protein 2)
- EGR1 (early growth response 1)
- ACTL6B (actin like 6B)
- FAIM (Fas apoptotic inhibitory molecule)
- NR1D1 (nuclear receptor subfamily 1 group D member 1)
- NPIPB2 (nuclear pore complex interacting protein family member B2)
- MCCC1 (methylcrotonyl-CoA carboxylase subunit 1)
- UTP6 (UTP6 small subunit processome component)
- SIGIRR (single Ig and TIR domain containing)
- ARHGAP9 (Rho GTPase activating protein 9)
- HPD (4-hydroxyphenylpyruvate dioxygenase)
- ACSS1 (acyl-CoA synthetase short chain family member 1)
- PKD1L1 (polycystin 1 like 1, transient receptor potential channel interacting)
- PABPC1L (poly(A) binding protein cytoplasmic 1 like)
- EFTUD2 (elongation factor Tu GTP binding domain containing 2)
- CNGB3 (cyclic nucleotide gated channel subunit beta 3)
- IL23A (interleukin 23 subunit alpha)
- LRRC3 (leucine rich repeat containing 3)
- ANKAR (ankyrin and armadillo repeat containing)
- HOMER1 (homer scaffold protein 1)
- CENPVL3 (centromere protein V like 3)
- SLC2A11 (solute carrier family 2 member 11)
- WDFY1 (WD repeat and FYVE domain containing 1)
- BEST2 (bestrophin 2)
- CD1D (CD1d molecule)
- GABBR2 (gamma-aminobutyric acid type B receptor subunit 2)
- S100A13 (S100 calcium binding protein A13)
- HOMER2 (homer scaffold protein 2)
- TMEM267 (transmembrane protein 267)
- SP8 (Sp8 transcription factor)
- METTL5 (methyltransferase 5, N6-adenosine)
- SMAP2 (small ArfGAP2)
- GRIK4 (glutamate ionotropic receptor kainate type subunit 4)
- FHL2 (four and a half LIM domains 2)
- TFCP2 (transcription factor CP2)
- RARB (retinoic acid receptor beta)
- CPEB4 (cytoplasmic polyadenylation element binding protein 4)
- SH2D4A (SH2 domain containing 4A)
- FGF8 (fibroblast growth factor 8)
- THAP1 (THAP domain containing 1)
- RAPGEF6 (Rap guanine nucleotide exchange factor 6)
- OPN1SW (opsin 1, short wave sensitive)
- TCEAL4 (transcription elongation factor A like 4)
- EDF1 (endothelial differentiation related factor 1)
- ZC3H15 (zinc finger CCCH-type containing 15)
- SLC39A10 (solute carrier family 39 member 10)
- MRPL28 (mitochondrial ribosomal protein L28)
